# CPC012 PC3 6H-km00799-10.0

Organism: Homo sapiens
Source: Enrichr library LINCS L1000 Chem Pert
Set type: genes differentially expressed after treatment with a drug or compound
Resource: https://clue.io/

Up-regulated or higher (53):
- AGO1 (argonaute RISC component 1)
- ALDH18A1 (aldehyde dehydrogenase 18 family member A1)
- ALDH3A1 (aldehyde dehydrogenase 3 family member A1)
- ALDOB (aldolase, fructose-bisphosphate B)
- AMZ2 (archaelysin family metallopeptidase 2)
- ANO10 (anoctamin 10)
- AOAH (acyloxyacyl hydrolase)
- AP3S2 (adaptor related protein complex 3 subunit sigma 2)
- APOE (apolipoprotein E)
- ARL3 (ARF like GTPase 3)
- ATP6V0A2 (ATPase H+ transporting V0 subunit a2)
- BTK (Bruton tyrosine kinase)
- C6orf62 (chromosome 6 open reading frame 62)
- CACTIN (cactin, spliceosome C complex subunit)
- CARMIL1 (capping protein regulator and myosin 1 linker 1)
- CCDC144A (coiled-coil domain containing 144A)
- CCKBR (cholecystokinin B receptor)
- CCND3 (cyclin D3)
- CENPE (centromere protein E)
- CGREF1 (cell growth regulator with EF-hand domain 1)
- CRYGA (crystallin gamma A)
- CRYGC (crystallin gamma C)
- CTBP1 (C-terminal binding protein 1)
- DENR (density regulated re-initiation and release factor)
- DICER1 (dicer 1, ribonuclease III)
- DMAC2 (distal membrane arm assembly component 2)
- DUSP7 (dual specificity phosphatase 7)
- EGFR (epidermal growth factor receptor)
- EPHB1 (EPH receptor B1)
- FOXC2 (forkhead box C2)
- GNL3L (G protein nucleolar 3 like)
- HADHA (hydroxyacyl-CoA dehydrogenase trifunctional multienzyme complex subunit alpha)
- HHLA1 (HHLA1 neighbor of OC90)
- HNF4G (hepatocyte nuclear factor 4 gamma)
- HNRNPH2 (heterogeneous nuclear ribonucleoprotein H2)
- HSP90B1 (heat shock protein 90 beta family member 1)
- IGHM (immunoglobulin heavy constant mu)
- LCOR (ligand dependent nuclear receptor corepressor)
- LYRM1 (LYR motif containing 1)
- MPC2 (mitochondrial pyruvate carrier 2)
- PHGDH (phosphoglycerate dehydrogenase)
- PLS1 (plastin 1)
- PMM2 (phosphomannomutase 2)
- PTK2B (protein tyrosine kinase 2 beta)
- RNF167 (ring finger protein 167)
- SMC1A (structural maintenance of chromosomes 1A)
- SPACA9 (sperm acrosome associated 9)
- TGFB3 (transforming growth factor beta 3)
- TM9SF3 (transmembrane 9 superfamily member 3)
- TMEM97 (transmembrane protein 97)
- WASHC3 (WASH complex subunit 3)
- YJU2 (YJU2 splicing factor homolog)
- ZNF586 (zinc finger protein 586)

Down-regulated or lower (26):
- USP19 (ubiquitin specific peptidase 19)
- DTX2 (deltex E3 ubiquitin ligase 2)
- COPS7B (COP9 signalosome subunit 7B)
- CPOX (coproporphyrinogen oxidase)
- GJB3 (gap junction protein beta 3)
- POU3F2 (POU class 3 homeobox 2)
- HTR3A (5-hydroxytryptamine receptor 3A)
- SLC29A1 (solute carrier family 29 member 1 (Augustine blood group))
- ITPK1 (inositol-tetrakisphosphate 1-kinase)
- IMPDH1 (inosine monophosphate dehydrogenase 1)
- PTPRC (protein tyrosine phosphatase receptor type C)
- GGCX (gamma-glutamyl carboxylase)
- CYP3A43 (cytochrome P450 family 3 subfamily A member 43)
- BNIP3 (BCL2 interacting protein 3)
- ATP2B1 (ATPase plasma membrane Ca2+ transporting 1)
- AKAP13 (A-kinase anchoring protein 13)
- ZNF821 (zinc finger protein 821)
- TMEM106C (transmembrane protein 106C)
- ALDH3A2 (aldehyde dehydrogenase 3 family member A2)
- ATXN10 (ataxin 10)
- FERMT2 (FERM domain containing kindlin 2)
- SHTN1 (shootin 1)
- RIMS2 (regulating synaptic membrane exocytosis 2)
- NQO2 (N-ribosyldihydronicotinamide:quinone dehydrogenase 2)
- ASAP2 (ArfGAP with SH3 domain, ankyrin repeat and PH domain 2)
- AURKA (aurora kinase A)
